Organism: Mus musculus
Source: Enrichr library Gene Perturbations from GEO
Set type: genes differentially expressed after knockdown, knockout, mutation or overexpression of the named gene
Resource: http://www.ncbi.nlm.nih.gov/geo/

Up-regulated or higher (266):
1810055G02Rik, HIST1H2AP, Slc6a12, Gpr84, Gyg1, Tnfsf13b, Hsd11b1, Dennd2a, Ppp3cb, Stap1, Mettl9, Elane, Dgat1, Ss18l2, Nqo2, Nrp1, Eif4e3, H2ax, Cdkn3, Tnfaip3, Selenoo, Troap, Selenoh, Tmem63a, H2ac7,
Cyb561a3, Anxa3, H2ac12, Wfdc21, Rasl11b, Mogat2, Klhl6, Tyms-ps, Aoah, Tfdp1, Ppm1m, Mphosph6, Cdca3, Olfml2b, Lhfpl2, Abhd5, Gfi1, Srsf5, Septin5, Nkg7, Hvcn1, Cdca7, H3c6, H2ac13, Capg,
Cyc1, C1qtnf12, 1700020L24Rik, Tuba1b, Sgo2a, Ddx11, Orm1, Tmem205, Vcl, Cenpt, Slc39a11, Tiam1, H2ac22, Anxa1, Crispld2, Nt5e, Ccdc86, Hpf1, Tnnt1, Dpagt1, Ear2, H2az1, Ankrd22, Hint3, Fcnb,
Sapcd2, Gpr160, Bora, Sfxn1, Nup210, Tecr, Septin1, Mcm5, Marveld1, Aurkb, Brd3, Wipi1, Phlda1, Chil4, Mlst8, Tbcb, Ckap2, Pgp, Etfa, Ngp, Ctdspl, Hmgb2, Pdk3, Kbtbd6, Lamtor4,
Trappc2l, Rhou, Ly6c1, Manea, Fen1, Kntc1, Cd69, Prkacb, Ppia, Degs1, Orc6, Lars1, Rnaseh2b, Cxcl2, Esco2, Itgb2l, Ankrd28, Arhgef4, Gpc1, Tmed3, Kcnab2, Ndufa11, Ms4a3, Fosb, Paqr7,
Cldn15, Dars1, Agtrap, Mapk13, Bub1b, Dok2, Coxfa4l3, Adgrg3, Atf4, Alyref, Golim4, Inhba, Ak2, Dnmt1, Rn18s, Rab28, Rnu6, Mrpl28, Mpo, Mcee, Ndufv3, Kif22, Atp5mc3, Rab3d, Usp39,
Pclaf, Rgcc, Usp5, S100a1, H2ac10, Ckap5, Ssrp1, Pbk, Snhg5, Adpgk, Prc1, Reck, Flot2, Lbp, Sp140, Arln, Nhsl2, Arhgef39, Tbc1d8, Ccno, S1pr4, Snrpd1, Med16, St3gal5, Lsm8,
Plk1, Ltf, Ranbp9, Fcho1, Kif18b, Ltb4r1, Rbfa, Ccdc125, Tbca, Prtn3, Fntb, Cldn1, Irag2, Fbxo10, Incenp, H2ac21, Igfbp4, Mad2l1, C3, Fmnl2, Zeb1os1, Zmpste24, Birc5, Ctsg, Snrpd3,
F5, Gca, Itgam, Tst, Kif2c, Tmem216, Tmem242, Gas7, Rnaseh2c, Aurka, Cdc20, Emp3, Serpinb1a, Tmem256, Ccnb1, Msrb2, Gjb3, Cdk2, Pigu, Aldh2, Ncaph, Ethe1, Cdca8, Thbs1, H2ac11,
Top2a, Dstn, Acsl1, Apmap, Fcmr, G6pdx, Cish, Megf9, Lockd, Kif4, Rpa1, Cd63, Ifitm6, Nsmce1, Gde1, Slc17a9, Cd177, Ctnna1, Eef2, Mns1, Aprt, Fignl1, Foxm1, Dtymk, Reep4,
Mgst2, Ffar2, Olfm4, Ly6g5b, Msantd3, Atp2a3, Trp53inp2, Bckdk, Ear4, Cd81, Plscr1, Spc25, Cebpe, Chil3, Casz1, H2ac15

Down-regulated or lower (334):
Cass4, Clec4a1, Cyria, Blcap, Sell, Stfa1, Abcg1, Pla2g7, Apoe, Cyp4f18, Lilra6, Sorl1, St3gal4, Pdxp, Tlr6, Ergic1, Csf1r, Pid1, Axl, Gm2a, Krt86, H4c9, 3830612M24, Pnpla2, Tgfb1,
Isyna1, Trps1, Lgals3bp, Laptm4a, Plek, Osgin1, LOC432459, Csta3, Smpdl3b, A130010C12Rik, Tmem268, Ctc1, Arfip1, Bcl3, H2bc9, Slc36a3, Ltb, Oat, 5031439G07Rik, Gcnt1, Errfi1, Msrb1, Txnip, Cd74, Ing4,
H2bc15, Cenpv, Abhd4, 2010004M13Rik, Retreg1, Tlr13, Atox1, Zc3h12d, H2bc11, Ifngr1, Zhx2, Cebpb, Pou2f2, Itga5, Bst1, Trf, Pld4, Tas2r126, Oas2, Gbp3, Lhx1, Tbx6, Ube2o, Klf3, Gm5150,
Pip4k2a, Il13ra1, Clec4n, Tpd52, St8sia4, Vnn3, Mta3, Cyp27a1, Trim34a, C1qc, Rasa3, Atp1a1, Trp53i13, Tmem109, Itgb7, Tgm1, Ulk1, Nlrp12, Rras, Srgn, Rpl3l, Arrdc4, Cd300a, Igtp, Tnni2,
Cx3cr1, Csf3r, Myadm, Carns1, Plekhm3, Fcna, Bloc1s2, Snap23, Tspan2, Klhdc2, Csf1, C1qb, Rsad2, Abcc3, AI607873, Neat1, 9630025H16Rik, Fgl2, Irf5, Sertad3, Hpgd, Gpr137b-ps, Cdk2ap2, Fcgr3, Zdhhc9,
C230096K16Rik, Junb, Acod1, Selplg, Arg2, Iscu, Isg15, Tnfaip2, Ttyh3, Tmem184b, Soat2, Bcl2a1b, Gm11346, Psap, 4930442M18Rik, Cstdc4, Bcl2a1d, Gngt2, Piwil2, H2bc7, Hmgcl, Plxnb2, Dock2, Lgmn, Samhd1,
Tmem43, 4732465J04Rik, Csnk1e, Hgsnat, Actb, Hbb-bt, Prrg2, Apobec1, Trim30a, H4c17, Nlrc5, Cytip, Creg1, Myl2, Preb, Lipa, H2bc4, H2bc12, Ly86, Trpv2, Slc15a3, Ctsc, Sfxn5, St3gal6, Ppp1r15a,
Emilin2, Mefv, Trim30d, 9930031P18Rik, Clec7a, Foxq1, Cd300ld, Ogt, Irgm2, Marcks, Ly6e, Ninj1, Rufy4, Haus8, Rara, Sephs2, Spic, H2bc6, Fyb1, Slc46a3, Irf1, Zbtb39, Prr5l, Isg20, Fxyd5,
Myd88, Egr2, Slfn1, Gpr146, Clec4d, Ifi47, Slc2a1, Oasl2, Cdc42ep2, Ifi27l2a, Rnase6, Ifit3, Ly96, Il10ra, Trim30b, Asprv1, Spi1, Rtn4ip1, Dusp5, Slc25a33, P2ry13, Chac1, Sec14l1, Tnfsf14, Ap5s1,
Themis2, Clec4e, H2-Eb1, Ms4a6d, Fbxo31, Relb, Hbb-bs, Asb2, Tasl, Wfdc17, Oasl1, Fcgrt, Clec4a3, Slc2a6, H2-Ab1, Lst1, Slc11a1, Fhod1, Adgre1, Lsm10, Cbx7, Cd274, Mvp, Syn1, Ccl4,
C1qa, Supt4a, Sgms2, P2ry6, Metrnl, Chlsn, Ell, Map3k14, Icam1, 2900011L18Rik, Arid5a, Tpm4, Upp1, Serpina3g, Batf, Mrps28, Dck, Sdc3, Ugt1a10, Mrc1, Aqp9, Ccl6, H1f2, Ckb, Ifit2,
Ifitm1, Csprs, Scnn1a, H2ac19, Eno3, Socs3, Picalm, C030013C21Rik, Cyth3, Plk3, Zfp36l1, Adgre5, Hmox1, Slc39a4, Cd86, Slco2b1, Sirpb1a, Arhgap18, Xpo6, Smox, Lrrc25, Gch1, Dennd3, Zfp263, Tgfbi,
H2bc14, Sbno2, Trim26, Dusp16, Nuak2, Il1b, C130050O18Rik, Ddit3, Stk17b, Agpat4, Rgs2, B9d2, Irf7, Dleu2, Plekho2, Tmem51, Ccl9, Igfbp6, Jaml, Cxcr1, Ankrd37, Hfe, Nupr1, Hba-a1, Abi3,
Atf3, Ip6k1, Stk40, A130001G05Rik, Btg1, Tgm2, Tmem38a, Ctsz, Ppt1

Gene set: Irf8 KO mouse GSE39228 sample 2195
Study: GSE39228
